# CPD001 MCF7 24H-camptothecine (s,+)-10.0

Organism: Homo sapiens
Source: Enrichr library LINCS L1000 Chem Pert
Set type: genes differentially expressed after treatment with a drug or compound
Resource: https://clue.io/

Up-regulated or higher (140):
ASB4, ZRSR2, ABCF2, DTNA, ADCYAP1, NOX1, ARHGAP35, NPFFR1, FBXO24, NTRK2, RAB3GAP2, HAB1, SPICE1, ENDOU, SIGLEC8, FAM149B1, PAX4, PPFIBP2, UBE2C, CFH, DTX2, PTMA, NRXN2, ZNF492, CYP1A2,
LMF2, ESR1, CAPZA2, PPP2R5D, C11orf71, DIPK2B, ZP2, KCNJ12, KDM4A, PIP4K2A, PKP3, IL16, NPHS2, TCF12, TCP10L3, FN1, CLU, ZNF329, COPZ1, AP2S1, CASP1, TERF1, HAVCR1, HUS1, ZNF84,
GSAP, TBC1D1, FOXC2, KCNMA1, MIA2, ADRA1A, ATP2B3, LIG3, HAX1, CD44, ITM2B, PLPBP, PIP, ARHGAP33, KIF18B, ZNRF4, ID4, MAPRE3, POLR1HASP, TAF4, PLCE1, DICER1, PRL, ACSBG1, EDEM3,
HBB, ITCH, ANK2, ZNF839, PDE4DIP, CAPG, IDH2, NABP1, LRFN4, CDC40, BBIP1, AASS, PRDM9, CCL17, DLEC1, IGF1R, SH3BP5, PDLIM4, TM4SF1, JPT2, STUB1, IGKC, ADAMTS7, EN1, SERPINA6,
PGD, ZNHIT1, ITPK1, CYBB, NEU2, IDH3G, DDX31, PRPF18, ARSD, HACL2, CALU, ZNF93, NPAS2, AURKA, ATP2B1, ARHGAP19, TAPBPL, NOX4, ERG, OCEL1, HUNK, TAF6, MAGOHB, LOX, IFT81,
TDRD3, CPD, NPHS1, APOA1, MYO1F, RTN3, UBQLN2, HSPG2, ZPBP, ATP6V0A2, SNAP25, CACNA1I, CAST, PLEKHH3, TNFAIP8

Down-regulated or lower (100):
- ABCD1 (ATP binding cassette subfamily D member 1)
- ADK (adenosine kinase)
- AGK (acylglycerol kinase)
- ALDOC (aldolase, fructose-bisphosphate C)
- ANKRD12 (ankyrin repeat domain 12)
- ANKRD55 (ankyrin repeat domain 55)
- APOC4 (apolipoprotein C4)
- ASB1 (ankyrin repeat and SOCS box containing 1)
- ASCL3 (achaete-scute family bHLH transcription factor 3)
- ASGR2 (asialoglycoprotein receptor 2)
- ATF7IP (activating transcription factor 7 interacting protein)
- ATP2C1 (ATPase secretory pathway Ca2+ transporting 1)
- AURKB (aurora kinase B)
- BABAM2 (BRISC and BRCA1 A complex member 2)
- BRCA2 (BRCA2 DNA repair associated)
- BRD4 (bromodomain containing 4)
- C2CD2 (C2 calcium dependent domain containing 2)
- CA14 (carbonic anhydrase 14)
- CADM4 (cell adhesion molecule 4)
- CALCRL (calcitonin receptor like receptor)
- CALM1 (calmodulin 1)
- CAMKK2 (calcium/calmodulin dependent protein kinase kinase 2)
- CAPRIN1 (cell cycle associated protein 1)
- CASKIN2 (CASK interacting protein 2)
- CASP10 (caspase 10)
- CCDC33 (coiled-coil domain containing 33)
- CCDC40 (coiled-coil domain 40 molecular ruler complex subunit)
- CD3G (CD3 gamma subunit of T-cell receptor complex)
- CD81 (CD81 molecule)
- CDC25B (cell division cycle 25B)
- CDH4 (cadherin 4)
- CDK14 (cyclin dependent kinase 14)
- CELF2 (CUGBP Elav-like family member 2)
- CEP112 (centrosomal protein 112)
- CFAP410 (cilia and flagella associated protein 410)
- CHD3 (chromodomain helicase DNA binding protein 3)
- CLINT1 (clathrin interactor 1)
- CLN3 (CLN3 lysosomal/endosomal transmembrane protein, battenin)
- COL1A1 (collagen type I alpha 1 chain)
- CREBBP (CREB binding lysine acetyltransferase)
- CRELD1 (CRELD disulfide isomerase 1)
- CRLF2 (cytokine receptor like factor 2)
- CROCC (ciliary rootlet coiled-coil, rootletin)
- CRYZ (crystallin zeta)
- CSNK2A1 (casein kinase 2 alpha 1)
- CYB5B (cytochrome b5 type B)
- CYP3A43 (cytochrome P450 family 3 subfamily A member 43)
- DCPS (decapping enzyme, scavenger)
- DDX19A (DEAD-box helicase 19A)
- DEGS1 (delta 4-desaturase, sphingolipid 1)
- DIAPH1 (diaphanous related formin 1)
- DKK3 (dickkopf Wnt signaling pathway inhibitor 3)
- DSG2 (desmoglein 2)
- DSP (desmoplakin)
- EDA (ectodysplasin A)
- EGFR (epidermal growth factor receptor)
- ELK4 (ETS transcription factor ELK4)
- EML3 (EMAP like 3)
- EVX1 (even-skipped homeobox 1)
- EXOSC4 (exosome component 4)
- FANCI (FA complementation group I)
- FBRS (fibrosin)
- FBXO11 (F-box protein 11)
- FBXW7 (F-box and WD repeat domain containing 7)
- FGFR2 (fibroblast growth factor receptor 2)
- FGG (fibrinogen gamma chain)
- FKBP4 (FKBP prolyl isomerase 4)
- GAR1 (GAR1 ribonucleoprotein)
- GGCX (gamma-glutamyl carboxylase)
- GPR161 (G protein-coupled receptor 161)
- GPRC5B (G protein-coupled receptor class C group 5 member B)
- HDGFL3 (HDGF like 3)
- HMG20B (high mobility group 20B)
- HROB (homologous recombination factor with OB-fold)
- IFNA2 (interferon alpha 2)
- JADE2 (jade family PHD finger 2)
- KAT6A (lysine acetyltransferase 6A)
- KLHDC2 (kelch domain containing 2)
- LINC01558 (long intergenic non-protein coding RNA 1558)
- LYRM9 (LYR motif containing 9)
- MNAT1 (MNAT1 component of CDK activating kinase)
- MYDGF (myeloid derived growth factor)
- MYL9 (myosin light chain 9)
- NGRN (neugrin, neurite outgrowth associated)
- NUP93 (nucleoporin 93)
- PCM1 (pericentriolar material 1)
- RAI14 (retinoic acid induced 14)
- RASGRF1 (Ras protein specific guanine nucleotide releasing factor 1)
- RPN1 (ribophorin I)
- SGCB (sarcoglycan beta)
- SKIC2 (SKI2 subunit of superkiller complex)
- SMIM8 (small integral membrane protein 8)
- SORBS3 (sorbin and SH3 domain containing 3)
- STAT5B (signal transducer and activator of transcription 5B)
- TBP (TATA-box binding protein)
- TMCO1 (transmembrane and coiled-coil domains 1)
- UTP25 (UTP25 small subunit processome component)
- ZNF451 (zinc finger protein 451)
- ZNF821 (zinc finger protein 821)
- ZNF862 (zinc finger protein 862)
